Set: Ethynyl Estradiol
Species: Homo sapiens
Database: Enrichr library Proteomics Drug Atlas 2023
Set type: proteins whose abundance changes after treatment with a compound
Resource: https://www.nature.com/articles/s41587-022-01539-0

Up-regulated or higher (142):
- ALKBH7 (alkB homolog 7, RNA demethylase)
- AMPD1 (adenosine monophosphate deaminase 1)
- ARL4A (ARF like GTPase 4A)
- ATF1 (activating transcription factor 1)
- AURKA (aurora kinase A)
- AZIN1 (antizyme inhibitor 1)
- BCL6 (BCL6 transcription repressor)
- BRD10 (bromodomain containing 10)
- C1QTNF3 (C1q and TNF related 3)
- CCDC85B (coiled-coil domain containing 85B)
- CCND1 (cyclin D1)
- CCNQ (cyclin Q)
- CDKN1A (cyclin dependent kinase inhibitor 1A)
- CHST3 (carbohydrate sulfotransferase 3)
- COQ4 (coenzyme Q4)
- CTDSPL (CTD small phosphatase like)
- CYBA (cytochrome b-245 alpha chain)
- CYBRD1 (cytochrome b reductase 1)
- CYP24A1 (cytochrome P450 family 24 subfamily A member 1)
- DES (desmin)
- DGKE (diacylglycerol kinase epsilon)
- DHRS2 (dehydrogenase/reductase 2)
- DIPK1B (divergent protein kinase domain 1B)
- DOLK (dolichol kinase)
- DOP1A (DOP1 leucine zipper like protein A)
- EIF4A1 (eukaryotic translation initiation factor 4A1)
- ENO1 (enolase 1)
- ERAP1 (endoplasmic reticulum aminopeptidase 1)
- ERCC6 (ERCC excision repair 6, chromatin remodeling factor)
- FBXL16 (F-box and leucine rich repeat protein 16)
- FKBP7 (FKBP prolyl isomerase 7)
- FMNL3 (formin like 3)
- FOXD2 (forkhead box D2)
- GATD1 (glutamine amidotransferase class 1 domain containing 1)
- GK (glycerol kinase)
- HMCN1 (hemicentin 1)
- HMGB2 (high mobility group box 2)
- HPCAL4 (hippocalcin like 4)
- HSPA6 (heat shock protein family A (Hsp70) member 6)
- HYKK (hydroxylysine kinase)
- ISL2 (ISL LIM homeobox 2)
- JMJD4 (jumonji domain containing 4)
- KAT6B (lysine acetyltransferase 6B)
- KCTD12 (potassium channel tetramerization domain containing 12)
- KDM8 (lysine demethylase 8 (putative))
- KIAA0513 (KIAA0513)
- KIF20A (kinesin family member 20A)
- KLHL15 (kelch like family member 15)
- KMT2B (lysine methyltransferase 2B)
- LASP1 (LIM and SH3 protein 1)
- LDHD (lactate dehydrogenase D)
- MDM2 (MDM2 proto-oncogene)
- MGMT (O-6-methylguanine-DNA methyltransferase)
- MKNK2 (MAPK interacting serine/threonine kinase 2)
- MRAS (muscle RAS oncogene homolog)
- MRPL42 (mitochondrial ribosomal protein L42)
- MT1E (metallothionein 1E)
- MT1F (metallothionein 1F)
- MT1X (metallothionein 1X)
- MT2A (metallothionein 2A)
- MYL12B (myosin light chain 12B)
- NAIF1 (nuclear apoptosis inducing factor 1)
- NME2 (NME/NM23 nucleoside diphosphate kinase 2)
- NOS3 (nitric oxide synthase 3)
- NR4A1 (nuclear receptor subfamily 4 group A member 1)
- PDIA4 (protein disulfide isomerase family A member 4)
- PEX5 (peroxisomal biogenesis factor 5)
- PHLDA3 (pleckstrin homology like domain family A member 3)
- PIGQ (phosphatidylinositol glycan anchor biosynthesis class Q)
- PKM (pyruvate kinase M1/2)
- PLEKHG1 (pleckstrin homology and RhoGEF domain containing G1)
- PLEKHM1 (pleckstrin homology and RUN domain containing M1)
- PMF1 (polyamine modulated factor 1)
- POFUT3 (protein O-fucosyltransferase 3)
- POLH (DNA polymerase eta)
- PPCDC (phosphopantothenoylcysteine decarboxylase)
- PRDM16 (PR/SET domain 16)
- PRKD3 (protein kinase D3)
- PRODH (proline dehydrogenase 1)
- PTBP1 (polypyrimidine tract binding protein 1)
- PTGES (prostaglandin E synthase)
- PUF60 (poly(U) binding splicing factor 60)
- RAB30 (RAB30, member RAS oncogene family)
- RABEP2 (rabaptin, RAB GTPase binding effector protein 2)
- RAP1B (RAP1B, member of RAS oncogene family)
- RCAN3 (regulator of calcineurin 3)
- RNASET2 (ribonuclease T2)
- RNF111 (ring finger protein 111)
- RNF114 (ring finger protein 114)
- RPL36AL (ribosomal protein L36a like)
- RPL3L (ribosomal protein L3 like)
- RPS3A (ribosomal protein S3A)
- SAXO6 (stabilizer of axonemal microtubules 6)
- SEC24D (SEC24 homolog D, COPII component)
- SELENOF (selenoprotein F)
- SELENOT (selenoprotein T)
- SERPINI1 (serpin family I member 1)
- SLC38A9 (solute carrier family 38 member 9)
- SMIM19 (small integral membrane protein 19)
- SMTN (smoothelin)
- SOX12 (SRY-box transcription factor 12)
- SPPL3 (signal peptide peptidase like 3)
- SSR1 (signal sequence receptor subunit 1)
- SYNE1 (spectrin repeat containing nuclear envelope protein 1)
- TCF7L2 (transcription factor 7 like 2)
- TCP11L1 (t-complex 11 like 1)
- TDG (thymine DNA glycosylase)
- TIGAR (TP53 induced glycolysis regulatory phosphatase)
- TIMP1 (TIMP metallopeptidase inhibitor 1)
- TINAGL1 (tubulointerstitial nephritis antigen like 1)
- TMCO6 (transmembrane and coiled-coil domains 6)
- TMEM106C (transmembrane protein 106C)
- TMEM184C (transmembrane protein 184C)
- TMPPE (transmembrane protein with metallophosphoesterase domain)
- TMUB2 (transmembrane and ubiquitin like domain containing 2)
- TNFRSF10B (TNF receptor superfamily member 10b)
- TNFRSF10D (TNF receptor superfamily member 10d)
- TNFRSF12A (TNF receptor superfamily member 12A)
- TP53 (tumor protein p53)
- TP53I3 (tumor protein p53 inducible protein 3)
- TRAF3 (TNF receptor associated factor 3)
- TSPAN31 (tetraspanin 31)
- TTLL4 (tubulin tyrosine ligase like 4)
- TVP23C (trans-golgi network vesicle protein 23 homolog C)
- TYW2 (tRNA wybutosine-synthesizing protein 2)
- UBE2A (ubiquitin conjugating enzyme E2 A)
- UBE2S (ubiquitin conjugating enzyme E2 S)
- UBQLN4 (ubiquilin 4)
- VMP1 (vacuole membrane protein 1)
- VPS37A (VPS37A subunit of ESCRT-I)
- WIZ (WIZ zinc finger)
- YIF1B (Yip1 interacting factor homolog B, membrane trafficking protein)
- ZFPM1 (zinc finger protein, FOG family member 1)
- ZMYM5 (zinc finger MYM-type containing 5)
- ZNF226 (zinc finger protein 226)
- ZNF267 (zinc finger protein 267)
- ZNF428 (zinc finger protein 428)
- ZNF444 (zinc finger protein 444)
- ZNF551 (zinc finger protein 551)
- ZNF564 (zinc finger protein 564)
- ZNF729 (zinc finger protein 729)
- ZNF91 (zinc finger protein 91)

Down-regulated or lower (144):
PTPRG, CRLF1, RNF130, ITGB5, EVPL, HMGCR, SNX8, FDFT1, SIMC1, MCFD2, PRUNE2, CEP89, ZSCAN5A, LRP4, INPP5J, KMT2C, FAM171A1, ATP6V1E2, ALKBH5, NDRG2, LTBP4, SLC6A9, SPTB, E4F1, CEP57,
CNNM1, FGFR1, TM7SF3, TSPAN3, ANKRD22, MARCKS, ADGRL1, ZNF282, POLQ, ZBED8L, UPF3A, SMAD3, PLEC, TMCC1, TMEM63A, ZC3H6, F8, CREG1, CEP55, ARHGAP23, HOXB4, CDKN1C, KIAA0232, TYRO3, ARHGEF40,
FAM241B, FRS2, ZNF697, KCTD18, EPG5, ZNF714, RHBDF1, IRF9, SP110, RPLP1, VEZT, BCAM, TFPI, UBE2E2, DIPK1A, GABRQ, FAM20C, SPICE1, ELK4, IL6ST, ITGA7, ZC4H2, RITA1, PRRX2, SLC1A4,
ATXN2, SEC14L1, FYRD1, RFFL, RAD51, NR1D2, LSM3, ERBB3, FAM135B, TPM4, ESYT2, PLEK, NEK2, SGMS2, PPP1R15A, CRIP1, FRMD6, PCLO, PDLIM2, UQCRFS1, MON1B, POMT2, SYTL2, USP43, SIPA1L2,
P3H4, TOR2A, PLPP3, ABCA13, ADIPOR1, RBPJL, MIER2, CALU, EPB41L1, NDUFB8, ZSCAN20, CELSR1, ARL14EPL, LIMCH1, AGFG2, P2RX4, PPP1R15B, ATP8B2, SLC12A5, CCDC15, ZNF770, TMSB10, GRK3, ARSG, CD274,
TNFRSF1A, ZC3H12A, EGFL7, AFG1L, BAIAP2, MYL6, TATDN2, FGD6, NFE2L3, SLC26A11, MEGF8, LRRFIP1, RGN, EXPH5, THSD4, SLC35A1, SLC49A4, TMEM200A, ADGRF1
